Set: GSE202434,GSE202438 12 V 5 TALAZOPARIB HUMAN
Species: Homo sapiens
Database: Enrichr library RummaGEO DrugPerturbations 2025
Study: GSE202434, GSE202438
Set type: genes differentially expressed after treatment with a drug or compound
Resource: https://rummageo.com/

Up-regulated or higher (597):
AARS1 ABCF1 ABCG2 ABHD6 ABLIM1 ACSL1 ACTL6A ACTR8 ADAM11 ADAMTS12 ADAT1 ADSL AFMID AGPAT5 AHSA1 AIF1L AK1 AKAP12 ALCAM ALDH18A1 ALDH1A3 ALPK2 AMER1 AMOT ANKRD27
ANKRD44 ANOS1 ANXA3 ANXA7 AP3M1 ARHGAP19 ARHGEF10 ARHGEF26 ARIH2 ARSJ ASNS ASTN2 ATL3 ATP1A3 ATP6V1C1 ATRNL1 ATXN1L B3GALNT1 B4GALT5 BACE2 BAG2 BAG3 BATF BCCIP BMP4
BNIP3 BTG3 BUB1 BUB1B BUB3 C1orf174 C8orf33 CABLES1 CALM1 CALM2 CAMKV CARMIL2 CBFB CBX6 CCDC117 CCDC80 CCN3 CCNB1 CCNC CCNE1 CCNJ CCT6A CCZ1B CD302 CDC25A
CDC45 CDCA7 CDH2 CDK1 CDKN2C CDKN3 CDV3 CENPO CEP15 CHAC2 CHEK1 CHST3 CHUK CIAPIN1 CIP2A CIPC CLCN2 CLCN4 CLDN11 CLDN2 CMC2 CMTR2 CNNM1 CNOT1 COCH
COL10A1 COPB2 COPS3 COPS8 COQ3 COX15 CPED1 CPSF2 CRACR2A CRIM1 CSNK1E CSTF2 CTBP2 CTDSPL CTPS1 CTSV CUTC CXADR CYP2U1 DBX2 DCAF1 DDAH1 DDIAS DDX1 DDX18
DDX19A DDX50 DHODH DHX15 DHX38 DIAPH1 DIO2 DKK1 DLG1 DNA2 DNAAF2 DNAJA3 DNAJB11 DNAJC11 DNAJC19 DNAJC9 DNAL1 DNMBP DNMT1 DOCK11 DSCC1 DSG2 DTD2 DUSP7 DYNC1LI2
E2F3 E2F8 EDRF1 EEF1E1 EEF2KMT EIF1AX EIF2B5 EIF4A2 EIF4A3 EIF4G1 EIF5A2 ELOVL6 EMB EMP1 ENC1 EPHA10 EPHA7 ERCC6L ERLIN1 ERVMER34-1 ESCO2 ETF1 EWSR1 EXOSC2 FABP5
FAM168B FAM204A FANCD2 FARP1 FARP2 FASTKD2 FAXC FBXL16 FBXO5 FEN1 FGFBP3 FHIP2A FKBP4 FLNC FMNL3 FOXRED2 FTSJ3 FUT8 FXN FYCO1 GAR1 GART GCNT1 GCSH GEMIN5
GFM1 GFOD1 GFOD2 GHITM GINS2 GINS3 GLRX3 GLS2 GLUL GON7 GOT2 GPAM GPATCH4 GPD1L GPRC5A GPRC5B GRIA1 GRID1 GTF2E1 GTSE1 GXYLT2 H2AZ1 HACD2 HADH HBE1
HCN1 HEATR3 HIGD1A HIRA HNRNPAB HNRNPM HOMER2 HOXB3 HOXB9 HS6ST2 HSP90AA1 HSPA1A HSPA1B HSPA4 HSPA4L HSPH1 IARS1 IDE IFT27 IL17D IL1RAP ILF3 INCENP INPP5F INSR
IQCB1 KARS1 KCNG1 KHDRBS3 KIF20A KLHL15 KLHL18 KLHL23 KLHL4 KNSTRN KPNA2 LAP3 LARP1 LARS2 LAS1L LETM1 LIMK2 LIPH LONP2 LONRF1 LPAR3 LPCAT2 LRIG1 LRP12 LRR1
LRRC3 LRRC4C LSG1 MAD2L1 MAOA MAP7D2 MAPK1 MAPRE1 MATN2 MCM10 MCM3 MCM4 MCM5 MCM6 MCMBP MCU MECOM MED12 MEIS1 MELK METAP1 METTL3 MKRN3 MORC4 MPG
MPLKIP MRPS16 MSANTD3-TMEFF1 MSH2 MTARC1 MTFR2 MTHFD1 MTHFD2 MXRA5 MYC MYH10 NAA50 NAE1 NALF2 NANP NAP1L4 NARS1 NARS2 NAT10 NBPF6 NCAPD2 NCAPD3 NCAPH NCBP1 NCBP2AS2
NDUFAF6 NDUFB5 NETO2 NF2 NGDN NIP7 NLRP2B NOC3L NOL8 NOL9 NOLC1 NOM1 NOVA1 NPR2 NQO1 NR2F2 NRP2 NSD2 NSMAF NSMCE4A NTF3 NUBPL NUDCD2 NUDT11 NUDT21
NUP35 NUP93 OAT OGFOD1 OR2T8 ORC6 OSBPL11 OSBPL6 P3H2 PABPN1 PACSIN2 PADI1 PARL PARP2 PCDHB16 PCGF6 PDCD11 PDE1A PDE3B PDGFD PES1 PHAF1 PHC1 PHF2 PHKB
PIGW PKP2 PKP4 PLCG2 PLEKHB2 PLIN4 PLK2 PLS1 PNMA6A PNN PNO1 PNPT1 POLA2 POLE2 POLR1B POLR1G POLR2B POSTN PPA1 PPP3CA PPRC1 PPY PRAME PRC1 PRDX3
PRICKLE1 PRPS2 PRSS12 PRTFDC1 PSMA3 PSMC1 PSMC6 PSMD1 PSMD2 PSMD7 PSMG1 PSTPIP2 PTCD3 PTCH1 PTGIS PUDP PYDC1 RAB3IL1 RABEPK RAD18 RAD51AP1 RAD54B RBBP7 RBBP8 RBL1
RBM28 RBM47 RCC1 RDH13 REPS2 RFC3 RFLNA RFLNB RFWD3 RGS4 RGS5 RHAG RIOX2 RIPOR3 RNASEH1 RNASEH2B RNF157 RNF185 RPGRIP1L RPP30 RRM2 RRP1B RRP7A RRP9 RRS1
RTCB SACK1D SAFB2 SAMD4A SAR1A SCG2 SCLY SCN5A SDR42E1 SEC14L3 SEC23IP SEMA3E SESTD1 SETD3 SETD4 SF3B3 SFMBT1 SHCBP1 SHQ1 SLBP SLC16A10 SLC25A21 SLC25A32 SLC25A4 SLC29A1
SLC7A11 SLC7A5 SLC7A6 SLC7A6OS SLF2 SLIT2 SMARCA2 SNRNP70 SNRPA1 SNX8 SOD2 SPAG5 SPCS3 SPNS1 SRPK1 SRSF1 SRSF2 SRSF7 SSR3 STAT1 STK33 STOM STON2 STRBP SUCLG2
SUN1 SUPV3L1 SYTL5 TACC3 TAF4B TANGO6 TARDBP TBC1D8B TCAF1 TCP1 TENM2 TENT4B TERF2 TFAM TFRC TGFBI THBS1 THOC7 TIAL1 TIMM23B TIMM8A TIMM9 TIPARP TIPIN TLR3
TM4SF18 TMEM126B TMEM138 TMEM248 TMEM44 TMEM50B TMEM64 TMX1 TOMM5 TRA2B TRABD2A TRAM2 TRIP13 TRMT11 TRMT5 TSC22D2 TSLIG3A TSPAN5 TSR2 TTC5 TTC7B TTF2 TUBGCP5 TWNK TXK
TXNDC16 TXNRD1 TYMS TYW1 U2AF1 UBAP2 UBE2D4 UBP1 UFD1 UHRF1 UMPS UQCC3 URB1 UROS USB1 USP13 USP54 UST UTP18 UTP4 UXT VAC14 VTA1 VTI1A WAPL
WASHC2A WDHD1 WDR12 WDR62 WDR76 WSCD1 WWC1 WWC2 XRCC3 XRCC4 YKT6 ZC3H18 ZCCHC14 ZDHHC23 ZNF280A ZNF639 ZNF711 ZNG1A ZNG1B ZNG1E ZNRF3 ZWINT

Down-regulated or lower (1251):
A4GALT, ABCA1, ABCA3, ABCA6, ABCG1, ABHD15, ABI3, ABL1, ACO1, ACP2, ACP3, ACSL3, ACSS1, ACVR1, ACVR1B, ADA, ADAM17, ADAM19, ADAM22, ADAM8, ADAMTS15, ADAMTSL4, ADCY6, ADGRA2, ADGRE2,
ADGRG1, ADGRG3, ADGRL2, ADGRV1, ADIPOR2, ADM, ADORA1, ADRA2A, ADSS1, AFAP1, AFAP1L2, AGAP1, AGFG2, AGO1, AGO4, AHCYL1, AIM2, AKAP6, AKR7A3, ALDH1A1, ALDH1L2, ALDH2, ALDH6A1, ALDH9A1, ALDOC,
ALX4, AMIGO2, AMPD3, ANG, ANGPT2, ANGPT4, ANGPTL4, ANK2, ANKH, ANKLE2, ANKRD13A, ANKRD55, ANO6, ANTXR2, ANXA2, ANXA4, AP4M1, APAF1, APCDD1L, APH1B, APLP2, APOE, APPL2, ARAP3, ARF3,
ARHGAP24, ARHGAP31, ARHGAP36, ARHGAP44, ARHGEF2, ARHGEF25, ARHGEF3, ARHGEF40, ARHGEF6, ARID3A, ARID5A, ARID5B, ARL10, ARL4A, ARL4C, ARL6IP4, ARL8A, ARRB1, ARRDC3, ARRDC4, ARSI, ASB8, ASIC2, ASS1, ATF7,
ATL1, ATP1A4, ATP1B1, ATP2A3, ATP2B4, ATP8B1, ATP8B2, ATP8B3, ATP9A, ATRN, ATXN7L3B, AZIN2, B2M, B3GAT1, B3GNT5, BAIAP2L1, BAIAP3, BATF2, BAZ2A, BAZ2B, BCAR3, BCAT1, BCL11B, BCL3, BCL6,
BCL9L, BCOR, BCORL1, BDKRB1, BDKRB2, BDNF, BEAN1, BEND5, BGN, BHLHE40, BHLHE41, BICD1, BIRC7, BLTP3B, BMAL1, BNIP3L, BRIP1, BROX, BST2, BTBD3, BTG1, C12orf76, C14orf132, C19orf33, C1D,
C1QTNF1, C1RL, C3, C3orf80, C4A, C6orf89, C8orf58, CACNA1H, CACNA2D4, CAMK2N1, CAND1, CAPN2, CAPN5, CARD11, CARHSP1, CARNS1, CASD1, CASP1, CASP14, CASZ1, CATSPER1, CAV1, CAVIN3, CBFA2T2, CC2D1B,
CCDC102B, CCDC127, CCDC146, CCDC69, CCDC92, CCN4, CCNG2, CCNT1, CCNYL1, CCPG1, CD177, CD22, CD300A, CD44, CD52, CD58, CD59, CD63, CD68, CD69, CD74, CD82, CD9, CD99L2, CDA,
CDC42BPA, CDCP1, CDH13, CDH19, CDH6, CDK14, CDK19, CDKN2B, CDS2, CEACAM1, CELSR1, CEMIP, CEP170, CFH, CFLAR, CHI3L1, CHI3L2, CHORDC1, CHRM3, CHRNA9, CHST11, CHSY1, CKAP4, CKB, CKMT1A,
CLDN7, CLEC1B, CLIP2, CLK3, CLMN, CLMP, CLPX, CLU, CNIH3, CNIH4, CNN2, CNOT12, CNOT2, CNOT8, CNPY2, CNTN6, CNTNAP4, COL1A1, COL1A2, COL3A1, COL5A3, COL6A1, COL6A3, COL9A3, COMMD3,
COPA, COQ5, CORO2A, CORO2B, CP, CPE, CPEB4, CPNE4, CPT1C, CREB3L1, CREB3L2, CREG1, CRELD1, CRYBG1, CSAG1, CSAG2, CSF1, CSGALNACT1, CSPG4, CSRNP1, CSRNP2, CSRP1, CST2, CST4, CTBS,
CTDSP2, CTHRC1, CTSL, CTSS, CTSZ, CTTNBP2NL, CUL7, CXCL12, CXCL6, CXCR4, CYBRD1, CYP1B1, CYP27C1, CYP2S1, CYP4X1, CYTH1, CYTH4, CYTIP, DAB2, DACH1, DAND5, DCAF10, DCAF8, DCBLD1, DCHS1,
DDIT4, DDX53, DEDD, DELE1, DENND2B, DENND3, DENND5A, DENND5B, DEPP1, DGKB, DHRS3, DISP1, DLC1, DLG5, DLL1, DLX1, DLX3, DNAJC1, DNAJC14, DNAJC22, DNAJC6, DNALI1, DNASE1L1, DPYD, DPYSL3,
DRAM1, DRD2, DSPP, DSTYK, DUSP10, DUSP16, DUSP4, DUSP5, DUSP6, DYNC2I1, DYRK2, EDARADD, EDIL3, EEIG2, EFEMP2, EFL1, EFNA3, EFNA5, EFNB1, EGLN1, EGLN3, EGR1, EGR3, EHBP1L1, EIF4B,
ELF3, EMILIN2, ENO2, ENTHD1, ENTPD2, EPAS1, EPHA3, EPHB6, EPS8L2, EPX, ERC2, ERCC5, ERMAP, ERRFI1, ESPN, ESRP2, ESYT1, ESYT2, EVA1A, EXOC3L2, EXOC4, EXT1, EZR, F11R, F2RL1,
F3, FAM107B, FAM114A1, FAM167A, FAM20A, FAM20C, FAR2, FAXDC2, FBLIM1, FBXL17, FBXL20, FBXO46, FCGBP, FCHO1, FERMT3, FGF11, FGF5, FGF7, FGFR1, FHDC1, FHL2, FKBP10, FLRT2, FMNL1, FMNL3,
FN1, FNBP1, FNBP1L, FNDC4, FNTA, FOLR2, FOSL2, FOXA2, FOXC1, FOXF1, FOXL1, FOXO6, FOXP1, FRMD3, FRMD4B, FRS2, FRZB, FSCN1, FSTL1, FURIN, FZD1, GABRA2, GABRA3, GABRB1, GAL3ST3,
GALNT12, GAREM1, GASK1B, GATAD2B, GBE1, GBP1, GBP2, GBP4, GCH1, GCNT2, GDF11, GDI1, GGT5, GID8, GLCCI1, GLCE, GLDN, GLIS2, GLMP, GLRX, GMFG, GMNN, GNA15, GNAS, GNG11,
GNS, GOLGA2, GPC6, GPCPD1, GPR107, GPR132, GPR137B, GPR153, GPR157, GPR161, GPR173, GPRC5C, GPX7, GRAMD1B, GRB10, GREB1, GREB1L, GRIN2D, GSN, GUCY1A2, GYG1, GYS1, H6PD, HAO1, HAPLN1,
HBP1, HCAR1, HDAC1, HECW1, HEXIM1, HIBADH, HILPDA, HIP1, HIVEP3, HLA-B, HLA-DPA1, HLA-DQB2, HLA-DRA, HLA-DRB1, HLA-DRB5, HLA-E, HNF1A, HNMT, HNRNPA1, HNRNPC, HOMER3, HPGD, HR, HS6ST3, HSP90B1,
HTRA1, HTRA3, ICAM1, ICOSLG, ID1, IER3, IFI16, IFI27L2, IGDCC4, IGF2, IGFBP1, IGFBP3, IGFBP5, IGFBP6, IGSF3, IL11, IL13RA2, IL18, IL18R1, IL1B, IL20RA, IL31RA, IL33, IL4R, IL6ST,
ILK, INAFM1, INHBA, INSIG2, IPO9, IQSEC2, IRAK2, IRAK3, IRF2BP2, IRS1, ISYNA1, ITGA3, ITGA5, ITGA7, ITGB3, ITGB4, ITGB8, ITIH4, ITPR2, ITPRIPL1, IVNS1ABP, JAG1, JAK1, JAK3, JRKL,
JUN, JUP, KANK2, KANK4, KBTBD2, KCNA2, KCNH2, KCNH8, KCNK1, KCNK6, KCNMA1, KCTD11, KDM4A, KDM4B, KDM5B, KDM7A, KDR, KIAA0319L, KIAA1755, KIF21B, KIF3C, KIF5A, KLF13, KLF7, KLHDC10,
KLHL35, KRT17, KRT7, KRT78, KRT79, KSR1, KYNU, L1CAM, LACTB, LAMA4, LAMB1, LAMB3, LAMC1, LAMC2, LANCL3, LAPTM5, LARP6, LAYN, LCN1, LDHB, LDLR, LETMD1, LFNG, LGALS1, LGALS12,
LGALS8, LGR4, LHFPL2, LIF, LIMA1, LLGL1, LMNTD1, LMO2, LMO7, LOC102724428, LOX, LOXL2, LPAR1, LPAR2, LPIN2, LRP1B, LRRC61, LRRC8B, LRRC8C, LRRC8D, LRRTM1, LRRTM4, LSM11, LSM14B, LSP1,
LTA4H, LTAP1, LTBP1, LTBP3, LUM, LXN, LZTS1, MAGEA12, MAGEA2, MAGEA3, MAGEA6, MAGEC2, MAMDC2, MAML2, MAP10, MAP1B, MAP3K20, MAP3K9, MAP7, MAPK13, MAPKAPK2, MARCHF9, MAVS, MBD6, MBNL3,
MBOAT1, MCL1, MCTP1, MDK, MECP2, MEF2D, MEIS2, MEST, METRNL, METTL9, MEX3A, MFAP2, MFAP4, MFGE8, MFSD2A, MFSD6, MGST3, MIA3, MICAL2, MID2, MILR1, MINDY4, MKRN1, MLXIPL, MMD,
MMP1, MMRN2, MOCS1, MOGAT3, MPP3, MRC2, MTF2, MTHFR, MTSS1, MUC1, MUC15, MUC5B, MUC6, MVP, MX2, MYADM, MYBPH, MYEOV, MYL6, MYL6B, MYLK4, MYO10, MYO15B, MYO18A, MYO1D,
MYO5C, MYO7A, MYOM3, NAB2, NACA, NAGS, NALCN, NANOS3, NAV1, NAV2, NCALD, NCKAP5, NCOA3, NCOR2, NCSTN, NDRG1, NDUFA2, NEFM, NES, NEU4, NFIL3, NFKB2, NGEF, NGFR, NHSL3,
NID1, NMNAT2, NOL3, NOL4L, NOTCH3, NOX5, NPC1, NPEPPS, NPTX2, NR1H3, NR2F1, NR5A2, NRAS, NRDC, NREP, NRIP1, NRP1, NT5E, NTS, NTSR1, NUMB, NWD1, NXPH4, OGN, OMD,
OPN3, OPRD1, OPTN, ORAI3, ORM1, OS9, OSBP, OSBPL5, OSBPL9, OSGIN2, OSMR, OTUD7B, OTULINL, OXCT1, P2RX1, P2RX4, P3H3, P4HA2, PAEP, PAMR1, PANX1, PAPPA, PAPSS1, PAQR5, PARP12,
PARP3, PBX1, PBX2, PBXIP1, PCBP2, PCDHGA2, PCDHGB4, PCED1B, PCK1, PCLO, PCNX2, PCOLCE, PCSK1, PCSK9, PDE10A, PDE2A, PDE4B, PDE5A, PDGFA, PDGFB, PDGFRB, PDK4, PECAM1, PEG10, PFKFB4,
PGF, PGM1, PGPEP1, PHACTR2, PHC2, PHETA1, PHF21A, PHLDA1, PHLDA3, PHLDB1, PHYHD1, PIAS3, PIK3C2B, PITPNC1, PJA2, PLAAT3, PLAAT4, PLAT, PLBD2, PLCB1, PLCL2, PLCXD1, PLEKHA2, PLEKHA7, PLEKHA8,
PLEKHB1, PLEKHF2, PLEKHG2, PLEKHH2, PLEKHO1, PLIN2, PLIN4, PLPPR2, PLS3, PLSCR3, PLTP, PLXND1, PMEPA1, PNCK, PNKD, PNMA2, PNRC1, PODXL, POLD4, POMGNT1, PON2, PON3, POPDC3, PORCN, PPARA,
PPARGC1A, PPFIA4, PPFIBP1, PPL, PPP1CC, PPP1R10, PPP1R14A, PPP1R15A, PPP1R3B, PPP1R9A, PPP2R2C, PPP2R5B, PPP3CA, PRDM1, PRDM11, PREX1, PRICKLE2, PRKAB1, PRKAG1, PRKCA, PRKCSH, PROCR, PRPF38B, PRSS2, PRSS22,
PRSS56, PRX, PSD4, PTGER2, PTGES, PTGS2, PTK2B, PTK7, PTP4A3, PTPN12, PTPRE, PTPRH, PTPRM, PTX3, PXDN, PXMP2, QPRT, R3HDM2, RAB30, RAB31, RAB3D, RAB5B, RAB8B, RAI14, RALB,
RALGAPA2, RAPGEFL1, RARRES1, RASA4, RASA4B, RASAL1, RASGEF1B, RASGRF2, RASSF10, RASSF8, RBMS2, RBMXL1, RBPMS, RCOR2, RGS1, RGS16, RGS17, RGS7, RHBDF1, RHOBTB2, RHOC, RHOF, RHOU, RIMKLA, RIMS3,
RIOK3, RNASEH2A, RND3, RNF144A, RNF19B, RNF24, RNF41, ROBO1, RORB, RPH3AL, RPLP0, RRBP1, RSPH3, RTL8B, RTN4, RTN4R, RTN4RL2, RUNX3, S100A3, S100A4, S1PR3, SACK1F, SACK1G, SACK1H, SAMD10,
SAMD9L, SARDH, SASH1, SBF2, SCAMP5, SCO2, SCYL2, SDCCAG8, SEC14L4, SEC24D, SEL1L3, SELENBP1, SELPLG, SEMA3B, SEMA4B, SEMA4C, SEMA7A, SERINC2, SERINC3, SERPINA1, SERPINA3, SERPINA5, SERPINB1, SERPINE1, SERPINE2,
SERPINF1, SERTAD1, SERTAD3, SESN1, SETD1B, SEZ6L2, SFXN5, SGCD, SGCE, SGK1, SGSH, SH2B3, SH3BP2, SH3BP5, SH3GLB1, SH3PXD2A, SHC1, SHC4, SHISA4, SHLD1, SHROOM2, SIGIRR, SIK2, SIK3, SIPA1L1,
SIPA1L2, SIRPG, SLC11A2, SLC14A1, SLC15A3, SLC16A6, SLC1A7, SLC20A1, SLC25A29, SLC26A11, SLC2A1, SLC2A12, SLC2A3, SLC37A3, SLC38A2, SLC38A3, SLC43A3, SLC45A4, SLC46A2, SLC4A3, SLC6A6, SLC7A8, SLC9A7, SLCO4A1, SMAD3,
SMARCC2, SMIM14, SMIM29, SMOX, SMPDL3A, SMURF1, SNAP25, SNTB1, SNX10, SNX33, SOCS6, SORCS2, SOX13, SOX4, SPAG4, SPECC1, SPINT1, SPINT2, SPOCD1, SPOCK1, SPPL3, SPRED3, SPRY1, SPRY4, SPSB1,
SQOR, SRCIN1, SREBF1, SRGAP1, SRGAP2, SRPX, SSC5D, SSH1, SSH3, SSPN, ST3GAL1, STAC, STAT5A, STAT6, STBD1, STC1, STEAP1, STING1, STK17B, STK35, STN1, STRA6, STX1A, STXBP1, STYXL2,
SUCO, SUDS3, SULF2, SUSD3, SUSD5, SV2A, SVIL, SYN1, SYNPO2L, SYT12, SYT7, TACC1, TANK, TAOK3, TARBP2, TBC1D2B, TBC1D8, TBL2, TBX15, TBX3, TCAF2, TCF7L1, TCFL5, TCP11L2, TDRD15,
TEAD2, TELO2, TENT5A, TET1, TFAP2A, TFAP2E, TFE3, TFEB, TFF3, TFR2, TGFB2, THBD, THEMIS2, THRB, THSD4, TIAM2, TIMP1, TIMP4, TLCD2, TM4SF5, TMBIM4, TMBIM6, TMCC3, TMEM131, TMEM135,
TMEM154, TMEM167B, TMEM205, TMEM233, TMEM38A, TMEM45A, TMEM59, TMEM67, TMEM91, TMEM98, TMOD3, TMT1A, TMT1B, TMTC2, TMX4, TNFAIP6, TNFAIP8, TNFRSF10D, TNFRSF19, TNFSF18, TNIP1, TNNT1, TNNT3, TNS1, TNS2,
TNXB, TOMM20, TOX3, TP53I13, TP53INP2, TPBG, TPCN1, TPCN2, TPM1, TPM4, TPSAB1, TRABD2B, TRAFD1, TRIB1, TRIB2, TRIM41, TRIM44, TRPS1, TSC22D1, TSHZ2, TSKU, TSPAN13, TSPAN18, TSPAN31, TSPAN9,
TUBA1A, TUBGCP2, TUSC1, TWIST2, TXNIP, UACA, UBC, UBE2H, UBE2J1, UBE2Z, UBE3B, UBXN10, UCP2, UFC1, UGDH, ULK1, UNC13A, UQCC6, USH1C, USP3, USP33, VASH1, VASN, VAT1L, VAV3,
VCAM1, VDAC2, VDR, VEGFA, VEZT, VNN1, VPS37D, VSIG10, VWA5A, WASHC3, WBP1, WDR26, WDTC1, WIPF1, WIPF2, WIPI1, WLS, WNT4, WSB1, WSB2, WWC3, ZBTB22, ZBTB42, ZBTB46, ZBTB7B,
ZDHHC12, ZEB2, ZER1, ZFYVE28, ZG16B, ZKSCAN1, ZMYND8, ZNF175, ZNF185, ZNF217, ZNF253, ZNF254, ZNF280D, ZNF300, ZNF331, ZNF385A, ZNF395, ZNF436, ZNF516, ZNF525, ZNF609, ZNF740, ZNF783, ZNF784, ZP4,
ZSWIM6
